Organism: Homo sapiens
Source: Harmonizome dataset LINCS L1000 CMAP Signatures of Differentially Expressed Genes for Small Molecules
Set type: small molecule perturbation
Association: gene-small molecule associations by differential expression of gene following small molecule perturbation
Measurement: gene expression by L1000 assay

Increased expression (140):
1060P11.3, ABHD4, ACKR3, AKR1C2, ALDH1A1, ALDH2, APOD, APOE, ARHGEF3, ASNS, ASPN, ASS1, ATF3, BLVRB, C1orf54, C1QB, CA12, CAPN1, CBS, CCL5, CEACAM5, CELF2, CFB, CFD, CLU,
CRYAB, CTSD, CYP4B1, DCN, DNASE2, EFNA1, EGFL6, EPHX1, FBLN1, FBLN2, FGA, FGB, FGG, FTH1, GAA, GATA3, GLUL, GOLGA8A, GPNMB, GPX2, GSE1, GSTA1, GUSBP3, H2AC6, H2BC5,
HBB, HBD, HCAR3, HCK, HMOX1, HPGD, HSPB8, IDO1, IFI27, IFITM1, IGKC, IRF9, ISG15, KRT19, KRT4, KRT8, LOC100272216, LOX, LTBP1, METRN, MUC1, MXRA5, NEAT1, NEBL, NHERF1,
NMRK1, NOTCH3, NPEPL1, NQO1, NUPR1, ORAI3, P4HTM, PAK6, PCK2, PDCD4, PHGDH, PIK3C2B, PLAAT4, PLCB1, PLPP2, POSTN, PPL, PRSS8, PSAP, PTN, PYCR1, RAB11FIP1, RARRES1, RASGRP1, RASSF2,
RCN1, RGS1, RIPOR2, RRAGD, RUNX1T1, SAT1, SCNN1A, SCPEP1, SELENBP1, SERPINF1, SH3YL1, SLC1A1, SLC2A3, SLC6A8, SLC7A11, SLC7A7, SOD2, SPINT1, STC1, SULF1, SULT1A1, SYBU, SYNE2, TF, TMT1A,
TNFSF10, TRAPPC6A, TRIM16, TRIM22, TRIM29, TSC22D3, TSKU, TYMP, VAV3, WDR45, WFDC2, XIST, YPEL5, ZBTB18, ZNF91

Decreased expression (145):
AKAP12 ALDH1A3 AMIGO2 ASF1B ASPM ATAD2 AURKA BIRC5 BMP2 BUB1 CCN1 CCNA2 CCNB2 CCND1 CCNF CCT2 CDC25A CDC45 CDC6 CDCA3 CDCA4 CDK1 CDK2 CENPA CENPU
CEP55 CHEK2 CKS1B CKS2 CXCL1 CXCL8 DCK DLGAP5 DLK1 DNAJC9 DONSON DTL DUSP4 DUSP5 DUSP6 EGR1 EIF5A EMG1 ENC1 EREG ETV5 EXO1 EZH2 FBXO21 FEN1
FKBP1A FN1 FOSL1 GAL GINS1 GINS2 GLIPR1 H4C3 HBEGF HJURP HMGA2 HSPA8 HSPD1 IER3 IL13RA2 ITGB5 KIF14 KIF20A KLK6 LBR LIG1 MAD2L1 MAFF MALL MCM10
MCM2 MCM3 MCM4 MCM5 MCM6 MCM7 MLLT11 MYBL2 NCAPG NEIL3 NEK2 NETO2 NOP56 NPY NRG1 NT5E PARP2 PBK PCK1 PCNA PCSK1 PHLDA1 PHLDA2 PLAT PLK1
PNP PRSS3 RACGAP1 RAD51AP1 RANBP1 RFC2 RFC3 RFC5 RPS4Y1 RRM1 RRM2 SERPINE2 SHCBP1 SMC4 SNRPB SPC25 SPON1 SPRY2 SRSF2 SRSF6 SRSF7 STEAP1 STMN1 TACC3 TGFA
TGFBI TGFBR2 THBS1 TMEM97 TMPO TNC TOP2A TPX2 TRIP13 TUBB4B TUBB6 TYMS UBE2C UBE2S UPP1 VIM VRK1 WWTR1 YRDC ZWINT

Set: BRD-K08799216_pelitinib_MCF10A_24_h_1.11_um
